solanine-4166
Homo sapiens, Harmonizome dataset CMAP Signatures of Differentially Expressed Genes for Small Molecules

Set type: small molecule perturbation
Association: gene-small molecule associations by differential expression of gene following small molecule perturbation
Measurement: gene expression by microarray

Increased expression (98):
APOL6, NR6A1, KCNAB2, ACRV1, AOX1, ARMCX4, CEMIP, MYOZ3, PKNOX2, MTHFR, SLC17A7, DMXL2, BTF3P11, MIP, DNAH7, HERC2P3, SIX3, THRB, LAMB4, RARRES2, RUNX1T1, TSC22D2, KCNC1, DOK4, POFUT1,
NXPE4, PRO2964, STMN4, MECOM, BIRC3, KLHL25, HAO2, TRIM48, SPART, FYB1, BORCS6, CFAP69, LINC00260, HRG, C4BPA, TEP1, SLC30A3, ZNF44, DVL2, DMPK, PHLPP2, OPRPN, TAOK2, NTRK2, STOML1,
KRIT1, SSX1, CFDP1, COX10, NRG1, SLC10A1, LRRC1, ZNF222, GDF9, CXCL2, NOVA1, JAM3, GUCY1A2, HOXA11, CPEB1, ALDH1L1, CABP2, IL2RB, NR2E3, APOC1, ADH1B, TAS2R1, DAPK1, A2M, PRDM14,
CD1E, GRK5, CGA, IGF1R, PCDHGA3, LYZL6, MALL, HTR1D, CA9, MBD2, TCIM, TUBA4B, ARHGEF28, SBNO1, MARK4, LINC00312, SPRR2B, GHRHR, PSMB1, CDH2, SCARA3, TNNT2, KIF25

Decreased expression (100):
- CD34 (CD34 molecule)
- HEY2 (hes related family bHLH transcription factor with YRPW motif 2)
- KLRG1 (killer cell lectin like receptor G1)
- CPB2 (carboxypeptidase B2)
- CIC (capicua transcriptional repressor)
- WDR19 (WD repeat domain 19)
- KLHL12 (kelch like family member 12)
- GLI3 (GLI family zinc finger 3)
- ZNF205 (zinc finger protein 205)
- COQ8B (coenzyme Q8B)
- TBX3 (T-box transcription factor 3)
- CCDC71 (coiled-coil domain containing 71)
- GCHFR (GTP cyclohydrolase I feedback regulator)
- DNAL4 (dynein axonemal light chain 4)
- IL12RB1 (interleukin 12 receptor subunit beta 1)
- TLR2 (toll like receptor 2)
- KEL (Kell metallo-endopeptidase (Kell blood group))
- KCNIP1 (potassium voltage-gated channel interacting protein 1)
- SERPINI1 (serpin family I member 1)
- CDHR2 (cadherin related family member 2)
- DCBLD2 (discoidin, CUB and LCCL domain containing 2)
- EGFL7 (EGF like domain multiple 7)
- JMJD4 (jumonji domain containing 4)
- RNF126P1 (ring finger protein 126 pseudogene 1)
- MST1 (macrophage stimulating 1)
- TRPM2 (transient receptor potential cation channel subfamily M member 2)
- CBL (Cbl proto-oncogene)
- TCN1 (transcobalamin 1)
- P2RY6 (pyrimidinergic receptor P2Y6)
- TFF2 (trefoil factor 2)
- MX1 (MX dynamin like GTPase 1)
- ARHGEF1 (Rho guanine nucleotide exchange factor 1)
- BRAF (B-Raf proto-oncogene, serine/threonine kinase)
- C3AR1 (complement C3a receptor 1)
- HOXC4 (homeobox C4)
- MRPL52 (mitochondrial ribosomal protein L52)
- PCDHB13 (protocadherin beta 13)
- UNC119 (unc-119 lipid binding chaperone)
- SEMA3G (semaphorin 3G)
- CYP26B1 (cytochrome P450 family 26 subfamily B member 1)
- DDX54 (DEAD-box helicase 54)
- TRDMT1 (tRNA aspartic acid methyltransferase 1)
- TAS2R10 (taste 2 receptor member 10)
- CD8A (CD8 subunit alpha)
- ZNF76 (zinc finger protein 76)
- BRINP3 (BMP/retinoic acid inducible neural specific 3)
- TRIM26 (tripartite motif containing 26)
- TGFBR1 (transforming growth factor beta receptor 1)
- FLJ22184
- HOXC5 (homeobox C5)
- LTBP2 (latent transforming growth factor beta binding protein 2)
- FOXD1 (forkhead box D1)
- POLL (DNA polymerase lambda)
- LOC390998
- KCNK2 (potassium two pore domain channel subfamily K member 2)
- SLPI (secretory leukocyte peptidase inhibitor)
- SMPDL3A (sphingomyelin phosphodiesterase acid like 3A)
- TGS1 (trimethylguanosine synthase 1)
- MICAL1 (microtubule associated monooxygenase, calponin and LIM domain containing 1)
- SNCAIP (synuclein alpha interacting protein)
- LAGE3 (L antigen family member 3)
- IFI6 (interferon alpha inducible protein 6)
- IFI30 (IFI30 lysosomal thiol reductase)
- KRT83 (keratin 83)
- ZNF551 (zinc finger protein 551)
- SCN10A (sodium voltage-gated channel alpha subunit 10)
- APOLD1 (apolipoprotein L domain containing 1)
- PDSS2 (decaprenyl diphosphate synthase subunit 2)
- VIPR1 (vasoactive intestinal peptide receptor 1)
- KHDRBS3 (KH RNA binding domain containing, signal transduction associated 3)
- LOXL3 (lysyl oxidase like 3)
- INHA (inhibin subunit alpha)
- TRAIP (TRAF interacting protein)
- PDK4 (pyruvate dehydrogenase kinase 4)
- ZSWIM1 (zinc finger SWIM-type containing 1)
- SLC43A1 (solute carrier family 43 member 1)
- ENTPD3 (ectonucleoside triphosphate diphosphohydrolase 3)
- MAST3 (microtubule associated serine/threonine kinase 3)
- KCNN1 (potassium calcium-activated channel subfamily N member 1)
- CA11 (carbonic anhydrase 11 (inactive))
- HAAO (3-hydroxyanthranilate 3,4-dioxygenase)
- LRRC8E (leucine rich repeat containing 8 VRAC subunit E)
- FAM76A (family with sequence similarity 76 member A)
- TMEM209 (transmembrane protein 209)
- ACTL8 (actin like 8)
- RTL8C (retrotransposon Gag like 8C)
- AP1S1 (adaptor related protein complex 1 subunit sigma 1)
- ATAD3A (ATPase family AAA domain containing 3A)
- ITGA3 (integrin subunit alpha 3)
- ATP6V1B1 (ATPase H+ transporting V1 subunit B1)
- HTR1F (5-hydroxytryptamine receptor 1F)
- RND1 (Rho family GTPase 1)
- PRR4 (proline rich 4)
- POLDIP2 (DNA polymerase delta interacting protein 2)
- ASPHD1 (aspartate beta-hydroxylase domain containing 1)
- ESRP2 (epithelial splicing regulatory protein 2)
- FBXO2 (F-box protein 2)
- NEUROD1 (neuronal differentiation 1)
- PRRG4 (proline rich and Gla domain 4)
- GK3 (glycerol kinase 3)
